Organism: Homo sapiens
Source: CM4AI KOLF21J CRISPRi Gene Perturbation Atlas, Harmonizome

Up-regulated genes (195):
PCDHGA3, EIF4E1B, HBA2, NOD2, PTBP1, ARMCX5-GPRASP2, HAL, ARR3, TBC1D3L, FHL2, LIPJ, CAPN8, TEX10, ART1, TRPV5, LILRB5, BUB3, DGCR6, CDC14C, VCX3A, FAM131C, LRRC66, PFN3, LGALS2, PPBP,
MRPL35, PTGDR, CYS1, PRKAA2, MAP3K19, SLC35G5, LCN12, AMY1A, RHO, CASP14, CST1, DAZAP1, GSTT4, KLK6, IFIT2, UPK1B, OSGIN1, LRRC37A, ALDOB, HPR, IRX5, SPAAR, RNF224, CTXND2, CLEC6A,
NPIPA9, TDRD10, DRICH1, SLC24A5, SNRPE, MUC17, LIX1, AUP1, MUSK, KLHL35, EFCAB12, UTS2R, SPDYE11, SHISA3, SIRAL1, PRSS33, CFAP61, KRT86, WFDC13, SCTR, SST, AKR1B15, REEP1, PDGFRA, PCDHGA9,
MMACHC, DYNC1I2, IKZF5, KLHL33, SLC6A13, NT5DC4, WFDC10A, OTOF, CDRT4, PODN, EIF2S3B, ENTHD1, SLC25A2, KCNE4, DRD3, DNAJC14, CHRND, B3GNT6, TFAP2A, ADGRD1, EPCIP, LY6G6D, ELAVL1, NUP50, NBPF20,
PTH1R, SEC14L3, TYK2, TMEM87A, PAPOLB, VEGFC, CPO, PKP1, NUTM2D, RPL4, FAM20C, GOLGA7, PEAK3, MORC1, NOTCH2NLB, CIMAP1C, KATNB1, KCNN4, H4C15, ACTL10, DLX3, ACRBP, FNDC8, PLIN4, CIAO2A,
AANAT, RNF227, C22orf31, FGL2, HP, GOLGA7B, C2orf78, RRP1, ARL14EPL, OLFM4, CHRNB4, CDH26, IL17B, TRPA1, TESMIN, ACTL7A, SMPX, FGFBP1, ZNF831, ZNF593OS, COL20A1, AQP7B, C11orf42, GATA4, KRT12,
BIN2, PATE4, ANKRD20A1, CCDC190, ZFX, LPAR5, USP37, CAMK2B, SLC25A13, SERPINA1, CLEC3A, MAPK1IP1L, LRRC31, NOTUM, VMO1, PCDHGA2, PCDHB11, SNRNP35, SPATA9, PDXK, TAF3, CCNI, AVPR1B, KCNA7, PGR,
TDRD9, CHIA, LYRM4, CTSD, IFI44L, LGALS9B, MSX1, WDR87, TRIM50, AVP, SMIM19, GALR2, LGR4, FAM209A, MARCOL, POLD2, SLC10A6, GP1BA, ITIH2, URAD

Silenced gene: ZKSCAN2
